# HSF1 KO MOUSE GSE41005 CREEDSID GENE 2143 UP

Organism: Mus musculus (genes given as human orthologs)
Source: ChEA3 benchmark signatures
Content: genes that go up after a single transcription factor is knocked out, knocked down or overexpressed (GEO study)

Genes (240):
RPL28 CD27 MACROH2A1 FAU TPM3 SQLE LY86 IRF2 STAT4 KLF2 CD83 GABARAP TSPAN13 WARS1 PHC2 CD3D SRRM2 ZBP1 PYHIN1 PAIP2 IRGM CNN2 SKIL GVINP1 CYBA
PSMB9 CD3E RASA3 ACTG1 SELENOP ARL6IP5 GBP7 LY6E SWAP70 SAT1 NR4A1 YWHAZ IRF9 RFTN1 CDC42SE2 GBP3 SAMHD1 JCHAIN SDHB COTL1 SNHG8 GPSM3 JAK1 SPRY1 GIMAP6
ENO1 SMAP2 TAPBP PLCXD2 CD2 PTPRC CLIC4 CCR7 GLTP GDPD3 TBX21 CYB5A IKBKE ARHGDIB PARP9 IFNGR1 GIMAP8 IRF1 GNB2 CLEC2D BIRC2 MAT2B BTG2 LTB CD28
HMGCS1 DOCK11 CD274 TGFB1 ARHGEF1 RPLP1 IQGAP1 EVL TAP2 MIR17HG ARHGEF3 LSP1 H2AZ1 DTX3L SQSTM1 AKR1A1 PKIB CALR ITM2B NFKBIA ISYNA1 IGHM RTP4 HELZ2 DBNL
OAZ1 IFIT2 GPR171 AGO2 ZFP36 CASP8 ECM1 RPL8 NSFL1C LRP10 POLDIP3 LGALS9 EMC2 PHLPP1 GNAI2 UBC AURKAIP1 ADAT2 RPLP0 B4GALNT1 RPLP2 PTTG1 TMEM87A CCNDBP1 TNFRSF9
SAMD9L STK17B PSME2 UCP2 SLC44A2 VCP CD5 RABAC1 FXYD5 ITM2C RPL35A ISG15 SARAF PLGRKT CTSE TMEM50A NLRC5 BACH2 YPEL3 STAT1 DAZAP2 SH3BGRL3 CRLF2 NFE2L1 SELENOW
KBTBD11 FTH1 HECA LIMD2 IRF7 XAF1 IRF8 PLAC8 COX7A2L RNF19A SESN3 GBP2 SIDT2 CORO1A SHISA5 IL18R1 SNORD47 BIRC3 PDCD4 CNP GSTP1 ATP11B RGS10 LAPTM5 CTSS
IFIT3 BTLA TMEM71 CD52 SELPLG RPL36A RPL11 HDAC7 UBA52 PARP14 IGHG1 IFIT1 MCL1 BACH1 TMSB10 S100A11 RPL34 GBP6 EFHD2 GIMAP4 MARCKS TMBIM6 ETS1 NDUFA13 IGLC2
POU2AF1 EGR1 PSAP CYTIP MS4A1 PLAAT3 JARID2 GIMAP3P MSN EEF1E1 CD79A CD79B ZMPSTE24 RPL13A TXNIP IFI30 MNDA TMEM123 CD74 DAXX PSENEN GMFG IFI35 EPHX1 ATP6AP2
SELL AMFR DGKA MBNL1 NFKBIE VPS28 NMI ITM2A RPL4 MREG SRGN IZUMO1R FDPS CCL5 CLK1
